Zafirlukast
Homo sapiens, Enrichr library LINCS L1000 Chem Pert Consensus Sigs

Set type: genes differentially expressed after treatment with a drug or compound
Resource: https://maayanlab.cloud/sigcom-lincs/#/Download

Up-regulated or higher (249):
ACTG2, ADAM9, ADGRE5, ADIRF, AK4, AKAP1, AKAP12, ALDH3A1, ALOX5, AMDHD2, ANKRD27, ANXA3, AQP3, ARMC8, ARNT2, ASPM, ATP2B4, B4GALT5, BASP1, BIK, BLM, C1QA, C1QB, C1R, C1S,
CAMK2G, CCDC86, CCL5, CCNA1, CCNB2, CCNF, CCP110, CD320, CD44, CD46, CDC42EP4, CDC45, CDKN1C, CEACAM1, CENPM, CENPU, CHEK2, CHGA, CHMP6, CHST12, CHST2, CKM, CLU, CNN1, COQ8A,
CRCT1, CRISP3, CRISPLD2, CRKL, CRNN, CSRP1, CST7, CTPS1, CXCL9, DES, DGKZ, DHRS11, DKC1, DNAAF5, DNAJA1, DNAJA3, DTL, DUSP5, EFNB2, EHBP1L1, EIF5, EIF5A, EIF5B, ELF4, EPB41L4B,
EPHB2, ESPL1, FASN, FBLN1, FCN1, FEN1, FGFR3, FGL2, FKBP11, FOXM1, FXYD1, FXYD3, FXYD6, FZD5, GALNT1, GALNT3, GALNT7, GBP1, GCAT, GEMIN4, GGH, GINS1, GLUL, GOLGA4, GOLM1,
GPD1L, GPR161, GPRC5A, GSTT2, GYG1, GZMA, GZMB, GZMK, HAT1, HEPH, HIC2, HILPDA, HIRA, HK2, HLTF, HNRNPM, HOPX, HSPA1A, HSPA4, HSPB8, ID1, IGLL1, IL1R2, ITGA7, JCHAIN,
KANK1, KCNK3, KRAS, KRT13, L1CAM, LDB3, LGR5, LMOD1, LRIG1, LRRC17, LTF, MAGEA3, MAGEA6, MALL, MAN1C1, MCM2, MCM3, MCM5, MEIS2, MELK, MICAL2, MICALL1, MIOS, MT1G, NACC2,
NBL1, NEFH, NETO2, NKG7, NPTXR, NR2F1, NUP107, NUP85, NXT1, PACSIN2, PACSIN3, PANK2, PARP12, PARP2, PCNA, PDE8B, PFAS, PI3, PI4KA, PISD, PITX1, PLA2G2A, PLAAT4, PLBD1, PLEKHM1,
PLN, PLOD2, PLPP3, PLTP, POLG2, PPOX, PREB, PRF1, PRIM1, PRPS2, PRSS3, PSCA, PUS7, RAB5IF, RAD23B, RAD51C, RAMP1, RANBP1, RAP1GAP2, RBM38, RBP1, RNF43, RNPEP, RRM2, RRP15,
S100A7, S100A8, S100A9, SCARA3, SCO2, SDF4, SEMA3F, SERPINI1, SHB, SLC16A1, SLC22A4, SLC24A3, SLC39A14, SLC5A6, SLC7A1, SLPI, SMC1A, SMCO4, SNAP25, SOBP, SORBS1, SPARCL1, SPECC1L, SPRR3, SRM,
STK39, TAGLN, TAX1BP3, TBC1D16, TGM1, TGM2, TGM3, TKTL1, TMEM158, TMEM184B, TOP2A, TSPAN4, TSR1, TTLL12, UBAP2, UBE2C, VCAM1, VGLL1, XCL1, YKT6, YWHAH, ZEB1, ZNF586, ZWINT

Down-regulated or lower (246):
ABHD6, ACSL4, ADAMTS1, ADGRG2, AHR, AKR1C1, AKR1C2, AKR1C3, ALCAM, ANOS1, ANPEP, ANXA1, ANXA4, ANXA5, ANXA6, AP1S1, AP1S2, APOD, ARID5B, ARMCX1, ARMCX2, ATF3, ATP5MG, AUTS2, BBOX1,
BEX4, BICC1, BPIFA1, BTG1, CALCRL, CCL20, CCN1, CCN2, CCNG1, CCNI, CD200, CD52, CD99, CDH2, CEP57, CHI3L1, CHMP1B, CLEC11A, COL11A1, COL2A1, CRYAB, CSTB, CTSZ, CXCL2, CXCL8,
CYB5R2, CYBA, CYP3A5, CYTIP, DAB2, DAPK1, DEFB1, DKK1, DKK2, DNAJB4, DOK5, DSP, DUSP4, DYNLT3, EEF1D, EGR2, EGR3, ENPP1, ERBB4, ESR1, EXOC5, EXPH5, F2R, FADS2, FBP1,
FBXL2, FDX1, FGB, FGF9, FLRT3, FXYD5, G0S2, GAS1, GASK1B, GLRX, GMFG, GPC3, GPX4, GPX7, GRAMD2B, GRB14, GREM1, GSTM3, GSTO1, HERPUD1, HIPK3, HMG20B, HOXB2, HOXC10, HOXC6,
HPGD, HSPA8, HYAL1, IFIT1, IL6ST, IL7R, INPP4B, IRS1, ITGA4, ITGB1BP1, ITGBL1, ITM2A, ITM2C, KCNK2, KCTD12, KCTD20, KLF6, KMO, KRT2, LAMP3, LMCD1, LPL, LPXN, LY75, MAGED1,
MAMLD1, MATN2, MEF2C, MFAP3L, MIA, MME, MMP1, MMP7, MS4A1, MTMR11, MX1, MX2, MXRA5, NCF2, NDNF, NNMT, NPR3, NPTX2, NR1D2, NR3C1, NRN1, NRP1, NTS, OAS2, OGDHL,
OPHN1, OPTN, OXTR, PAM, PAPSS2, PDZK1, PHYH, PIEZO2, PIK3R1, PIP, PNRC1, POPDC3, POSTN, PRKCH, PTER, PTHLH, PTPN14, PTPRM, QPCT, RAB40B, RASA4, RASGRP1, RBP4, RDH11, RDX,
RHBDF1, RNF11, RNH1, RPS25, RPS27L, SC5D, SCAMP1, SCD5, SCG5, SCGB2A2, SCYL2, SDC2, SELL, SERPINA1, SERPINA3, SERPINE2, SFTPB, SFXN3, SGK1, SKAP1, SLC1A1, SLC39A6, SLC39A8, SLC67A1, SLC7A11,
SLC7A7, SLIT2, SPART, SPP1, SPRY1, SRC, SRP14, SSBP2, ST3GAL6, STEAP1, STUB1, SULF1, SULT1C2, TCN1, TFF1, TFPI2, TGFBR2, TGFBR3, THBS2, TIMP3, TLR4, TMEM255A, TNFAIP3, TPBG, TRAM1,
TRPS1, TUBA1A, TUBB2A, TUBB2B, TWIST1, TXNIP, UCHL1, UCP2, UGT2B28, UQCRH, VAT1, VNN1, WDTC1, WFDC2, WIF1, WWC2, YIPF5, ZBTB20, ZMAT3, ZNF277, ZW10
